Organism: Homo sapiens
Source: Enrichr library LINCS L1000 Chem Pert Consensus Sigs
Set type: genes differentially expressed after treatment with a drug or compound
Resource: https://maayanlab.cloud/sigcom-lincs/#/Download

Up-regulated or higher (241):
A2M, ABI1, ACTN1, ACTN4, ACTR2, ADCY1, ADGRA3, ADI1, AFP, AGAP1, AHSG, ALDH5A1, ANPEP, ANXA3, APOA2, ARF3, ARG1, ARID1A, ASPM, AURKA, AUTS2, AZGP1, BASP1, BCL11A, BCLAF1,
BCR, BIK, BIRC5, BLNK, BOP1, BPI, BRD4, BUB1, CAMP, CBFA2T3, CCDC86, CCNA2, CCNB1, CCNB2, CD44, CD53, CD74, CD9, CDA, CDH1, CDH3, CEACAM8, CELSR2, CENPE, CENPF,
CHP1, CIAO3, CKB, CLDN3, COBL, COCH, COG7, COL4A6, COL9A2, CREB1, CRISP3, CRYBG1, CSGALNACT1, CSTA, CTSD, CX3CL1, CX3CR1, CXCR4, DCT, DDX41, DEFA4, DEGS1, DIRAS3, DLGAP5, DNAJC2,
DSP, EIF3B, ENC1, ENG, ERAP2, FAM171A1, FOLR1, FOSL1, FUS, GAR1, GLIPR1, GNA15, GNAS, GPM6B, GPR65, GREB1, GSPT1, GTF3A, HACD1, HAMP, HGS, HLA-DQA1, HMMR, HOXB13, HPCAL1,
HTRA1, IGLL1, IKZF1, ITGA3, ITGA4, JADE2, JUP, KIF14, KIF20A, KIF23, KIF5B, KLK11, KLK2, KLK3, KPNA2, KPNA4, KRT14, KRT15, KRT18, KRT5, KYNU, LAT2, LDOC1, LIMCH1, LTF,
MAT2A, MMP7, MMP8, MMP9, MNDA, MPHOSPH10, MPO, MS4A3, MSLN, MSRA, MYB, MYBL1, NDC80, NELL2, NHP2, NME4, NMU, NOP16, NOP2, NR1H2, NR3C1, NT5E, NUDT1, NVL, ODC1,
OLFM4, P2RY13, P3H2, PAK1IP1, PCDH9, PCOLCE2, PDE9A, PEBP1, PEG3, PFKL, PGLYRP1, PHB2, PHLDA2, PI3, PIEZO1, PITPNC1, PLBD1, PLK1, PLK2, PMM2, PNMA8A, PODXL, POLR3E, PRAME, PRKCA,
PRKCB, PROM1, PRSS21, PRUNE2, PSRC1, PTK2B, PXN, QRSL1, RAD23B, RARRES1, RIPK4, RNASE6, RNF130, RRP1B, RUBCNL, RUVBL2, S100A12, SEC13, SEC62, SERPINA5, SH3BGRL, SLC35F2, SLC5A6, SLPI, SMARCA4,
SNCA, SNX10, SORL1, SOX11, SPDL1, SRSF7, STK26, SUMO3, SVIL, SYNCRIP, TACSTD2, TARBP1, TARP, TCL1A, TCTA, TFPI2, TGFA, TGFB1, TIGAR, TIMP1, TMEM158, TP53, TPM4, TPSB2, TRIB2,
TRIP13, TUBA1A, U2AF1, UBE2G2, UTP14A, VANGL1, VTCN1, WFDC1, YBX3, YKT6, YME1L1, ZFP36L2, ZIC1, ZNF354A, ZNF91, ZYX

Down-regulated or lower (250):
ABCD3, ABHD3, ACD, ACOT7, ACOT9, ACSL4, ACTA2, ACTR10, ADH1C, ADIRF, ADM, AGR2, AGT, AHR, AKR1B1, AKR1B10, AKR1C1, AKR1C3, ALDH1A1, ALDH2, ALDOC, ANO1, ANXA5, AQP1, AREG,
ARMCX3, ARMCX6, ASPN, ATF3, ATP6V1A, C1QTNF3, C1R, C1S, C4BPA, CALCA, CARMIL1, CASP2, CCL21, CCNE2, CCP110, CD36, CD40, CD55, CD99, CDC42SE1, CDK1, CDK2, CDK2AP2, CDKN1C, CEACAM5,
CFH, CH25H, CLDND1, CLU, COL14A1, COL5A1, COL5A2, CPA3, CPB1, CRIP1, CRISPLD2, CRTC3, CTSA, CTSH, CTSK, CXCL13, CXCL14, CXCL2, CXCL8, CYB5A, CYB5R1, DAD1, DAPK1, DBI, DCN,
DDR2, DNAJB1, DNAJB4, DNAJB9, DOCK9, DST, DTL, DUSP5, E2F2, EAPP, ECHDC3, ECM2, EEF1A2, ENO2, EVA1B, F13A1, FABP4, FADS1, FAH, FAM50A, FANCG, FBLN1, FBLN2, FBXL12, FIS1,
FUT8, G0S2, GAS1, GATM, GC, GCH1, GJA1, GLA, GNAI1, GOLM1, GPNMB, GPX2, GREM1, GRHPR, HBB, HBP1, HDAC1, HELLS, HEXB, HILPDA, HOPX, HSD11B1, HSF2, HSPA1A, HSPA2,
HSPA6, IDH2, IER3IP1, IFI27, IFI30, IFI44, IFI44L, IFI6, IFITM1, IFT25, IL15, IMPA2, INSIG1, IRF9, ISG15, KDM6A, LAGE3, LGALS3BP, LIMA1, LPAR1, LPCAT1, LRRC17, LUC7L2, LY6D, LY96,
MAB21L2, MAN2A1, MDFIC, MDK, MELK, MFAP2, MLLT11, MMD, MMP1, MMP12, MMP3, MORC4, MOXD1, MTHFD2, MVP, MXRA5, MYBPC1, MYL2, MYOT, NAMPT, NDUFV2, NFATC1, NOS3, NPC1, NR4A1,
NR4A2, NTRK2, NUSAP1, OLFML2B, OXA1L, P4HTM, PCLAF, PCSK5, PDGFD, PDGFRL, PDLIM1, PIR, PLA1A, PLIN2, PLTP, PPARG, PPFIA1, PPIF, PRDX2, PRDX4, PRPS2, PRRG1, PSAP, PSMD10, PTGIS,
PUDP, RAB11FIP1, RAB9A, RAD9A, RBBP4, RBP1, RELN, RNASE1, S100P, SAT1, SCD, SEL1L3, SERPINB3, SERPINB4, SERPINB9, SFRP4, SIK1, SLC19A2, SLC2A10, SLC2A6, SNCAIP, SPINK1, SPON2, SPP1, SPRR3,
SSPN, SSR4, SST, SVEP1, TAC1, TCIM, TEK, TFF3, THBD, TMED10, TMEM14A, TMEM176A, TMEM176B, TMEM38B, TMEM45A, TOP2A, TPPP3, TSPAN8, UBE2A, UBE2C, UCP2, VPS26A, VPS35, ZBTB18, ZFPM2

Gene set: Mozavaptan
